LJP006 MCF10A 3H-BMS-345541-10
Homo sapiens, Enrichr library LINCS L1000 Chem Pert

Set type: genes differentially expressed after treatment with a drug or compound
Resource: https://clue.io/

Up-regulated or higher (52):
- SERPINA1 (serpin family A member 1)
- P4HA1 (prolyl 4-hydroxylase subunit alpha 1)
- CDH1 (cadherin 1)
- SLC26A2 (solute carrier family 26 member 2)
- SERPINA3 (serpin family A member 3)
- S100A2 (S100 calcium binding protein A2)
- AQP9 (aquaporin 9)
- RPL37A (ribosomal protein L37a)
- MXRA5 (matrix remodeling associated 5)
- EMP1 (epithelial membrane protein 1)
- FOS (Fos proto-oncogene, AP-1 transcription factor subunit)
- SPARCL1 (SPARC like 1)
- GGH (gamma-glutamyl hydrolase)
- ZIC1 (Zic family zinc finger 1)
- KRT5 (keratin 5)
- STXBP6 (syntaxin binding protein 6)
- JUNB (JunB proto-oncogene, AP-1 transcription factor subunit)
- SELENOP (selenoprotein P)
- CXCR4 (C-X-C motif chemokine receptor 4)
- LAGE3 (L antigen family member 3)
- KCNMA1 (potassium calcium-activated channel subfamily M alpha 1)
- MMP9 (matrix metallopeptidase 9)
- TSPAN13 (tetraspanin 13)
- DSP (desmoplakin)
- AK4 (adenylate kinase 4)
- SET (SET nuclear proto-oncogene)
- KRT14 (keratin 14)
- AQP1 (aquaporin 1 (Colton blood group))
- GLUL (glutamate-ammonia ligase)
- HP (haptoglobin)
- ATF3 (activating transcription factor 3)
- HES1 (hes family bHLH transcription factor 1)
- TTC3 (tetratricopeptide repeat domain 3)
- FBXO11 (F-box protein 11)
- PLEKHB1 (pleckstrin homology domain containing B1)
- KRT17 (keratin 17)
- FOSB (FosB proto-oncogene, AP-1 transcription factor subunit)
- SLC2A3 (solute carrier family 2 member 3)
- BHLHE40 (basic helix-loop-helix family member e40)
- NRN1 (neuritin 1)
- PSENEN (presenilin enhancer, gamma-secretase subunit)
- ANO1 (anoctamin 1)
- MAOB (monoamine oxidase B)
- EGR3 (early growth response 3)
- CCL2 (C-C motif chemokine ligand 2)
- KRT13 (keratin 13)
- ETNPPL (ethanolamine-phosphate phospho-lyase)
- HSPA2 (heat shock protein family A (Hsp70) member 2)
- EGR1 (early growth response 1)
- RPS4Y1 (ribosomal protein S4 Y-linked 1)
- PRAME (PRAME nuclear receptor transcriptional regulator)
- FLOT1 (flotillin 1)

Down-regulated or lower (37):
- KDM5B (lysine demethylase 5B)
- KRT7 (keratin 7)
- MMD (monocyte to macrophage differentiation associated)
- NELL2 (neural EGFL like 2)
- SLC38A1 (solute carrier family 38 member 1)
- ID4 (inhibitor of DNA binding 4)
- EIF5 (eukaryotic translation initiation factor 5)
- TM4SF1 (transmembrane 4 L six family member 1)
- RND3 (Rho family GTPase 3)
- CDK5R1 (cyclin dependent kinase 5 regulatory subunit 1)
- CD55 (CD55 molecule (Cromer blood group))
- UPP1 (uridine phosphorylase 1)
- HMGA2 (high mobility group AT-hook 2)
- TIMM9 (translocase of inner mitochondrial membrane 9)
- KCTD12 (potassium channel tetramerization domain containing 12)
- CXCL1 (C-X-C motif chemokine ligand 1)
- SEC22B (SEC22 homolog B, vesicle trafficking protein)
- HOPX (HOP homeobox)
- HSPA6 (heat shock protein family A (Hsp70) member 6)
- KYNU (kynureninase)
- ABL1 (ABL proto-oncogene 1, non-receptor tyrosine kinase)
- DDIT4 (DNA damage inducible transcript 4)
- DUSP4 (dual specificity phosphatase 4)
- ARID4B (AT-rich interaction domain 4B)
- DNAJB1 (DnaJ heat shock protein family (Hsp40) member B1)
- AKAP12 (A-kinase anchoring protein 12)
- SMAD3 (SMAD family member 3)
- LAMB1 (laminin subunit beta 1)
- DACH1 (dachshund family transcription factor 1)
- ALDH1A2 (aldehyde dehydrogenase 1 family member A2)
- FBXO21 (F-box protein 21)
- SRGN (serglycin)
- PDZK1IP1 (PDZK1 interacting protein 1)
- C6orf62 (chromosome 6 open reading frame 62)
- WWTR1 (WW domain containing transcription regulator 1)
- ARHGEF2 (Rho/Rac guanine nucleotide exchange factor 2)
- PNMA1 (PNMA family member 1)
